Organism: Homo sapiens
Source: Enrichr library LINCS L1000 Chem Pert
Set type: genes differentially expressed after treatment with a drug or compound
Resource: https://clue.io/

Up-regulated or higher (119):
- ARHGAP35 (Rho GTPase activating protein 35)
- PTPRF (protein tyrosine phosphatase receptor type F)
- NABP2 (nucleic acid binding protein 2)
- CAPN10 (calpain 10)
- SMYD3 (SET and MYND domain containing 3)
- ALDH3A2 (aldehyde dehydrogenase 3 family member A2)
- PTMA (prothymosin alpha)
- LRFN4 (leucine rich repeat and fibronectin type III domain containing 4)
- KIF18B (kinesin family member 18B)
- PRAMEF11 (PRAME family member 11)
- ITPR1 (inositol 1,4,5-trisphosphate receptor type 1)
- ANGEL2 (angel homolog 2)
- JUN (Jun proto-oncogene, AP-1 transcription factor subunit)
- XK (X-linked Kx blood group antigen, Kell and VPS13A binding protein)
- PVALB (parvalbumin)
- KIAA0319L (KIAA0319 like)
- HNRNPA3 (heterogeneous nuclear ribonucleoprotein A3)
- GJB3 (gap junction protein beta 3)
- PRCP (prolylcarboxypeptidase)
- APPBP2 (amyloid beta precursor protein binding protein 2)
- RAD50 (RAD50 double strand break repair protein)
- ST8SIA3 (ST8 alpha-N-acetyl-neuraminide alpha-2,8-sialyltransferase 3)
- CYBB (cytochrome b-245 beta chain)
- WSB1 (WD repeat and SOCS box containing 1)
- EFCAB11 (EF-hand calcium binding domain 11)
- EN1 (engrailed homeobox 1)
- HTR2C (5-hydroxytryptamine receptor 2C)
- ADSS2 (adenylosuccinate synthase 2)
- ABCA2 (ATP binding cassette subfamily A member 2)
- LY75 (lymphocyte antigen 75)
- CLU (clusterin)
- NFKBIA (NFKB inhibitor alpha)
- PROM1 (prominin 1)
- MFNG (MFNG O-fucosylpeptide 3-beta-N-acetylglucosaminyltransferase)
- PRDM4 (PR/SET domain 4)
- RAB3GAP2 (RAB3 GTPase activating non-catalytic protein subunit 2)
- LILRB3 (leukocyte immunoglobulin like receptor B3)
- ATP8B2 (ATPase phospholipid transporting 8B2)
- ABCD3 (ATP binding cassette subfamily D member 3)
- ZNHIT2 (zinc finger HIT-type containing 2)
- ZNF329 (zinc finger protein 329)
- EPS8L1 (EPS8 signaling adaptor L1)
- BET1 (Bet1 golgi vesicular membrane trafficking protein)
- IL22RA1 (interleukin 22 receptor subunit alpha 1)
- CRAT (carnitine O-acetyltransferase)
- COX7B (cytochrome c oxidase subunit 7B)
- OGFRL1 (opioid growth factor receptor like 1)
- ICAM2 (intercellular adhesion molecule 2)
- AURKA (aurora kinase A)
- ECPAS (Ecm29 proteasome adaptor and scaffold)
- CCDC144A (coiled-coil domain containing 144A)
- NPY (neuropeptide Y)
- C11orf71 (chromosome 11 open reading frame 71)
- NR2E3 (nuclear receptor subfamily 2 group E member 3)
- EPB41L1 (erythrocyte membrane protein band 4.1 like 1)
- NEU2 (neuraminidase 2)
- ATXN2L (ataxin 2 like)
- LOC220594
- CLCN4 (Cl-/H+ antiporter 4)
- DYNC1LI1 (dynein cytoplasmic 1 light intermediate chain 1)
- HTR3A (5-hydroxytryptamine receptor 3A)
- AMDHD2 (amidohydrolase domain containing 2)
- ZNF407 (zinc finger protein 407)
- GPAA1 (glycosylphosphatidylinositol anchor attachment 1)
- CCND2 (cyclin D2)
- CCDC59 (coiled-coil domain containing 59)
- KAT7 (lysine acetyltransferase 7)
- TCF12 (transcription factor 12)
- CEP104 (centrosomal protein 104)
- DKK3 (dickkopf Wnt signaling pathway inhibitor 3)
- IL1R1 (interleukin 1 receptor type 1)
- RHAG (Rh associated glycoprotein)
- KIR3DL1 (killer cell immunoglobulin like receptor, three Ig domains and long cytoplasmic tail 1)
- NR4A2 (nuclear receptor subfamily 4 group A member 2)
- EIF1AX (eukaryotic translation initiation factor 1A X-linked)
- WASHC3 (WASH complex subunit 3)
- FOSL2 (FOS like 2, AP-1 transcription factor subunit)
- TM9SF1 (transmembrane 9 superfamily member 1)
- ARL4C (ARF like GTPase 4C)
- THAP12 (THAP domain containing 12)
- CHMP6 (charged multivesicular body protein 6)
- MSX1 (msh homeobox 1)
- C2CD5 (C2 calcium dependent domain containing 5)
- ALG12 (ALG12 alpha-1,6-mannosyltransferase)
- BTD (biotinidase)
- TEAD3 (TEA domain transcription factor 3)
- CRH (corticotropin releasing hormone)
- RASA1 (RAS p21 protein activator 1)
- LAMP2 (lysosome associated membrane protein 2)
- ZNF783 (zinc finger protein 783)
- ATP2B2 (ATPase plasma membrane Ca2+ transporting 2)
- HERC6 (HECT and RLD domain containing E3 ubiquitin protein ligase family member 6)
- MARF1 (meiosis regulator and mRNA stability factor 1)
- CLN8 (CLN8 transmembrane ER and ERGIC protein)
- EPAS1 (endothelial PAS domain protein 1)
- PVR (PVR cell adhesion molecule)
- LMX1B (LIM homeobox transcription factor 1 beta)
- CPNE6 (copine 6)
- AGER (advanced glycosylation end-product specific receptor)
- NPHP4 (nephrocystin 4)
- KIAA0509
- ETV2 (ETS variant transcription factor 2)
- TBC1D9B (TBC1 domain family member 9B)
- TAF1A (TATA-box binding protein associated factor, RNA polymerase I subunit A)
- CEP72 (centrosomal protein 72)
- NR3C1 (nuclear receptor subfamily 3 group C member 1)
- KHDRBS3 (KH RNA binding domain containing, signal transduction associated 3)
- STUM (stum, mechanosensory transduction mediator homolog)
- CLTB (clathrin light chain B)
- AKR7A2 (aldo-keto reductase family 7 member A2)
- NFIB (nuclear factor I B)
- MELK (maternal embryonic leucine zipper kinase)
- GAPDH (glyceraldehyde-3-phosphate dehydrogenase)
- PPIL2 (peptidylprolyl isomerase like 2)
- NPTN (neuroplastin)
- ARHGAP33 (Rho GTPase activating protein 33)
- DCLK1 (doublecortin like kinase 1)
- LHFPL6 (LHFPL tetraspan subfamily member 6)
- PRY (PTPN13 like Y-linked)

Down-regulated or lower (89):
- AASDHPPT (aminoadipate-semialdehyde dehydrogenase-phosphopantetheinyl transferase)
- ADCY2 (adenylate cyclase 2)
- ADD3 (adducin 3)
- AKT1 (AKT serine/threonine kinase 1)
- ARID5B (AT-rich interaction domain 5B)
- ASB1 (ankyrin repeat and SOCS box containing 1)
- ATXN7L1 (ataxin 7 like 1)
- AUH (AU RNA binding methylglutaconyl-CoA hydratase)
- BCR (BCR activator of RhoGEF and GTPase)
- BMP7 (bone morphogenetic protein 7)
- CALM1 (calmodulin 1)
- CASKIN2 (CASK interacting protein 2)
- CASP3 (caspase 3)
- CCNC (cyclin C)
- CD81 (CD81 molecule)
- CD84 (CD84 molecule)
- CDC42 (cell division cycle 42)
- CLN3 (CLN3 lysosomal/endosomal transmembrane protein, battenin)
- COL9A2 (collagen type IX alpha 2 chain)
- COMT (catechol-O-methyltransferase)
- COPB2 (coat protein complex I subunit beta 2)
- CRBN (cereblon)
- CRLF2 (cytokine receptor like factor 2)
- CROCC (ciliary rootlet coiled-coil, rootletin)
- CTSD (cathepsin D)
- CYFIP2 (cytoplasmic FMR1 interacting protein 2)
- DAXX (death domain associated protein)
- DCAF8 (DDB1 and CUL4 associated factor 8)
- DCUN1D4 (defective in cullin neddylation 1 domain containing 4)
- DDO (D-aspartate oxidase)
- DEGS1 (delta 4-desaturase, sphingolipid 1)
- DFFA (DNA fragmentation factor subunit alpha)
- DHRS2 (dehydrogenase/reductase 2)
- DNAI2 (dynein axonemal intermediate chain 2)
- DNAJC4 (DnaJ heat shock protein family (Hsp40) member C4)
- DUSP3 (dual specificity phosphatase 3)
- EGFR (epidermal growth factor receptor)
- EHBP1 (EH domain binding protein 1)
- EIF3G (eukaryotic translation initiation factor 3 subunit G)
- FAM120A (family with sequence similarity 120 member A)
- FAM162A (family with sequence similarity 162 member A)
- FANCI (FA complementation group I)
- FASTKD2 (FASTK mitochondrial RNA regulator 2)
- FBXO11 (F-box protein 11)
- GDI2 (GDP dissociation inhibitor 2)
- GPC4 (glypican 4)
- GPR161 (G protein-coupled receptor 161)
- GTF3A (general transcription factor IIIA)
- HAND2 (heart and neural crest derivatives expressed 2)
- HLA-DMA (major histocompatibility complex, class II, DM alpha)
- HLA-DRB6 (major histocompatibility complex, class II, DR beta 6 (pseudogene))
- HOXD10 (homeobox D10)
- HPRT1 (hypoxanthine phosphoribosyltransferase 1)
- HS3ST1 (heparan sulfate-glucosamine 3-sulfotransferase 1)
- ICAM1 (intercellular adhesion molecule 1)
- INF2 (inverted formin 2)
- ING1 (inhibitor of growth family member 1)
- JADE2 (jade family PHD finger 2)
- LINC01565 (long independently transcribed non-coding RNA 1565)
- LRP10 (LDL receptor related protein 10)
- MACF1 (microtubule actin crosslinking factor 1)
- MAPKAPK2 (MAPK activated protein kinase 2)
- MNAT1 (MNAT1 component of CDK activating kinase)
- MTERF3 (mitochondrial transcription termination factor 3)
- NNT (nicotinamide nucleotide transhydrogenase)
- OXCT1 (3-oxoacid CoA-transferase 1)
- PAK6 (p21 (RAC1) activated kinase 6)
- PGRMC1 (progesterone receptor membrane component 1)
- PLCB3 (phospholipase C beta 3)
- PLSCR3 (phospholipid scramblase 3)
- PRDX6 (peroxiredoxin 6)
- PSMD2 (proteasome 26S subunit ubiquitin receptor, non-ATPase 2)
- PUM2 (pumilio RNA binding family member 2)
- RAB15 (RAB15, member RAS oncogene family)
- RECK (reversion inducing cysteine rich protein with kazal motifs)
- RFX5 (regulatory factor X5)
- SEC61A2 (SEC61 translocon subunit alpha 2)
- SESN1 (sestrin 1)
- SFN (stratifin)
- SGF29 (SAGA complex associated factor 29)
- SLC25A14 (solute carrier family 25 member 14)
- SMNDC1 (survival motor neuron domain containing 1)
- STAT5B (signal transducer and activator of transcription 5B)
- TRAPPC6A (trafficking protein particle complex subunit 6A)
- UBE3C (ubiquitin protein ligase E3C)
- VIPAS39 (VPS33B interacting protein, apical-basolateral polarity regulator, spe-39 homolog)
- YJU2 (YJU2 splicing factor homolog)
- ZNF451 (zinc finger protein 451)
- ZNF586 (zinc finger protein 586)

Gene list: CPC008 VCAP 6H-ncgc00184830-01-10.0
